Gene list: CPC006 SKMEL28 6H-7b-cis-10.0
Species: Homo sapiens
Database: Enrichr library LINCS L1000 Chem Pert
Set type: genes differentially expressed after treatment with a drug or compound
Resource: https://clue.io/

Up-regulated or higher (58):
- NOX4 (NADPH oxidase 4)
- DTNA (dystrobrevin alpha)
- TLCD3A (TLC domain containing 3A)
- ASRGL1 (asparaginase and isoaspartyl peptidase 1)
- HSPH1 (heat shock protein family H (Hsp110) member 1)
- MAU2 (MAU2 sister chromatid cohesion factor)
- ZXDC (ZXD family zinc finger C)
- IGHM (immunoglobulin heavy constant mu)
- IGFBP2 (insulin like growth factor binding protein 2)
- PTK2B (protein tyrosine kinase 2 beta)
- INF2 (inverted formin 2)
- KLHL22 (kelch like family member 22)
- CORO1A (coronin 1A)
- IGFBP1 (insulin like growth factor binding protein 1)
- KLHL11 (kelch like family member 11)
- APBA1 (amyloid beta precursor protein binding family A member 1)
- ZXDB (zinc finger X-linked duplicated B)
- ADH5 (alcohol dehydrogenase 5 (class III), chi polypeptide)
- C5 (complement C5)
- CRTC1 (CREB regulated transcription coactivator 1)
- DICER1 (dicer 1, ribonuclease III)
- IKBKE (inhibitor of nuclear factor kappa B kinase subunit epsilon)
- BCLAF1 (BCL2 associated transcription factor 1)
- H2BC8 (H2B clustered histone 8)
- ZWINT (ZW10 interacting kinetochore protein)
- ABR (ABR activator of RhoGEF and GTPase)
- PDIA6 (protein disulfide isomerase family A member 6)
- CRTAP (cartilage associated protein)
- ADCY2 (adenylate cyclase 2)
- CCL25 (C-C motif chemokine ligand 25)
- HSP90B1 (heat shock protein 90 beta family member 1)
- HAVCR1 (hepatitis A virus cellular receptor 1)
- CXCL11 (C-X-C motif chemokine ligand 11)
- CLEC11A (C-type lectin domain containing 11A)
- GINS3 (GINS complex subunit 3)
- ZWILCH (zwilch kinetochore protein)
- LIMCH1 (LIM and calponin homology domains 1)
- HSD17B11 (hydroxysteroid 17-beta dehydrogenase 11)
- LOXL1 (lysyl oxidase like 1)
- CALU (calumenin)
- RAB27A (RAB27A, member RAS oncogene family)
- ERLIN1 (ER lipid raft associated 1)
- PPP1R14B (protein phosphatase 1 regulatory inhibitor subunit 14B)
- CRBN (cereblon)
- MELK (maternal embryonic leucine zipper kinase)
- ARHGAP19 (Rho GTPase activating protein 19)
- ADAMTS8 (ADAM metallopeptidase with thrombospondin type 1 motif 8)
- AMZ2 (archaelysin family metallopeptidase 2)
- UTP14A (UTP14A small subunit processome component)
- GRK6 (G protein-coupled receptor kinase 6)
- ZNF132 (zinc finger protein 132)
- GAPDH (glyceraldehyde-3-phosphate dehydrogenase)
- CDHR1 (cadherin related family member 1)
- PHGDH (phosphoglycerate dehydrogenase)
- WASHC3 (WASH complex subunit 3)
- CD81 (CD81 molecule)
- PKP3 (plakophilin 3)
- CDH3 (cadherin 3)

Down-regulated or lower (60):
ENPP1 CDC42 CYP3A43 PAH TSR3 SESN1 FUT9 AQP1 ZSCAN12 IL16 SEC61A2 SUV39H1 IMPG1 CCN2 ARHGAP15 SH3BP5 ZZEF1 ZNF79 ZYX STAT5B CD68 BCAT1 DNAJC9 ZPBP ZNHIT2
ZNF783 ZRSR2 NALF2 PTPRC AKR7A3 NRIP3 CAPZA1 ADAR PLEKHH3 DICER1 BRCA2 C6orf47 PYCR1 GM2A SNTB2 BLVRA AKR1C1 TMEM230 ZSCAN16 ADRA1A ZNF10 HLA-DRA AP1S1 ZNHIT6 CCL5
CDC14B DAXX ZNF443 RFX5 ID4 CLPP B4GALT7 ASGR2 COLGALT2 ACSBG1
